BRD-K20986251_BL-076_VCAP_24.0_h_10.0_um
Homo sapiens, Harmonizome dataset LINCS L1000 CMAP Signatures of Differentially Expressed Genes for Small Molecules

Set type: small molecule perturbation
Association: gene-small molecule associations by differential expression of gene following small molecule perturbation
Measurement: gene expression by L1000 assay

Increased expression (32):
- ZBTB18 (zinc finger and BTB domain containing 18)
- AKR1C3 (aldo-keto reductase family 1 member C3)
- CUX2 (cut like homeobox 2)
- CDKN1A (cyclin dependent kinase inhibitor 1A)
- SERPINF1 (serpin family F member 1)
- IRS2 (insulin receptor substrate 2)
- SERPINA3 (serpin family A member 3)
- MICAL2 (microtubule associated monooxygenase, calponin and LIM domain containing 2)
- 1060P11.3
- MFAP5 (microfibril associated protein 5)
- SIDT2 (SID1 transmembrane family member 2)
- CYP1B1 (cytochrome P450 family 1 subfamily B member 1)
- ELOVL5 (ELOVL fatty acid elongase 5)
- LDLR (low density lipoprotein receptor)
- LTF (lactotransferrin)
- RAP1GAP (RAP1 GTPase activating protein)
- TNFSF10 (TNF superfamily member 10)
- GLRX (glutaredoxin)
- PLPP1 (phospholipid phosphatase 1)
- ELAPOR1 (endosome-lysosome associated apoptosis and autophagy regulator 1)
- FKBP1B (FKBP prolyl isomerase 1B)
- AZGP1 (alpha-2-glycoprotein 1, zinc-binding)
- MSMB (microseminoprotein beta)
- SFRP1 (secreted frizzled related protein 1)
- RPS6KA1 (ribosomal protein S6 kinase A1)
- MIR22HG (MIR22 host gene)
- TGFBI (transforming growth factor beta induced)
- DDIT4 (DNA damage inducible transcript 4)
- CCN2 (cellular communication network factor 2)
- BASP1 (brain abundant membrane attached signal protein 1)
- SLC26A2 (solute carrier family 26 member 2)
- MANSC1 (MANSC domain containing 1)

Decreased expression (23):
CDK1 CENPU CHEK2 CLU G3BP1 GSTM3 HOXC10 HPRT1 KIF2C LIG1 NMU NPM1 OXCT1 PCNA PLAAT3 PRKAR2B PTTG1 RSL1D1 TFPI TOP2A TRIB1 UBE2C VCAM1
